CPC006 A549 24H-cyt997-1.0
Homo sapiens, Enrichr library LINCS L1000 Chem Pert

Set type: genes differentially expressed after treatment with a drug or compound
Resource: https://clue.io/

Up-regulated or higher (63):
CHRNG, LAMB4, HEBP1, ACSBG1, SLC26A1, NPRL3, ARHGEF10, IFT74, LAMP5, CCHCR1, KDM4C, SH3BP5, DLGAP4, EIF4E, EZR, AKAP13, OPRM1, CENPS, ATRAID, PHGDH, XBP1, ZNF93, CINP, HLTF, ZP2,
ACAA2, PLXDC1, DSG2, BBS4, CORO1A, PSIP1, CCL18, CYP51A1, SYK, CYLD, LDB3, TMT1A, IL21R, ZNHIT1, BAIAP2, COPZ1, ZPBP, HOMER2, ZRSR2, FBXO21, GPR65, PLXNA1, MAPKAPK5, AP1M2, SLC5A6,
CASP1, ATP2A3, RNMT, ZNRF4, HNRNPL, CD36, ZNF84, AIMP2, XK, PTMA, KLF9, HLF, ERG

Down-regulated or lower (96):
- ACOX1 (acyl-CoA oxidase 1)
- ACTB (actin beta)
- ADAMTS7 (ADAM metallopeptidase with thrombospondin type 1 motif 7)
- ADCY1 (adenylate cyclase 1)
- AFP (alpha fetoprotein)
- AKR1C1 (aldo-keto reductase family 1 member C1)
- AMD1 (adenosylmethionine decarboxylase 1)
- ANK2 (ankyrin 2)
- AP2S1 (adaptor related protein complex 2 subunit sigma 1)
- APOOL (apolipoprotein O like)
- ARHGEF7 (Rho guanine nucleotide exchange factor 7)
- ARTN (artemin)
- ASAH1 (N-acylsphingosine amidohydrolase 1)
- ASCL1 (achaete-scute family bHLH transcription factor 1)
- ATF4 (activating transcription factor 4)
- ATP2A3 (ATPase sarcoplasmic/endoplasmic reticulum Ca2+ transporting 3)
- ATP5PD (ATP synthase peripheral stalk subunit d)
- ATP5PF (ATP synthase peripheral stalk subunit F6)
- ATP6V0E2 (ATPase H+ transporting V0 subunit e2)
- ATXN7L1 (ataxin 7 like 1)
- B3GALT1 (beta-1,3-galactosyltransferase 1)
- B4GALT7 (beta-1,4-galactosyltransferase 7)
- BABAM2 (BRISC and BRCA1 A complex member 2)
- BAHD1 (bromo adjacent homology domain containing 1)
- BBIP1 (BBSome interacting protein 1)
- BLK (BLK proto-oncogene, Src family tyrosine kinase)
- BLVRA (biliverdin reductase A)
- BMP8A (bone morphogenetic protein 8a)
- BRCA2 (BRCA2 DNA repair associated)
- CALCRL (calcitonin receptor like receptor)
- CALU (calumenin)
- CAPRIN1 (cell cycle associated protein 1)
- CASKIN2 (CASK interacting protein 2)
- CCL5 (C-C motif chemokine ligand 5)
- CD81 (CD81 molecule)
- CDK16 (cyclin dependent kinase 16)
- CES3 (carboxylesterase 3)
- CHN1 (chimerin 1)
- CLN3 (CLN3 lysosomal/endosomal transmembrane protein, battenin)
- CLPP (caseinolytic mitochondrial matrix peptidase proteolytic subunit)
- CLTC (clathrin heavy chain)
- COCH (cochlin)
- COPS7B (COP9 signalosome subunit 7B)
- CRB1 (crumbs cell polarity complex component 1)
- CUL5 (cullin 5)
- DECR1 (2,4-dienoyl-CoA reductase 1)
- DHRS2 (dehydrogenase/reductase 2)
- DHX9 (DExH-box helicase 9)
- DPY19L1 (dpy-19 like C-mannosyltransferase 1)
- DUSP3 (dual specificity phosphatase 3)
- EP300 (EP300 lysine acetyltransferase)
- ERG (ETS transcription factor ERG)
- ERGIC3 (ERGIC and golgi 3)
- FERMT2 (FERM domain containing kindlin 2)
- FMO2 (flavin containing dimethylaniline monoxygenase 2)
- FOLH1 (folate hydrolase 1)
- FZD2 (frizzled class receptor 2)
- GABRA4 (gamma-aminobutyric acid type A receptor subunit alpha4)
- GFAP (glial fibrillary acidic protein)
- GINS2 (GINS complex subunit 2)
- GLRX (glutaredoxin)
- GNA11 (G protein subunit alpha 11)
- GNAO1 (G protein subunit alpha o1)
- GNAT1 (G protein subunit alpha transducin 1)
- GNG5 (G protein subunit gamma 5)
- GRM1 (glutamate metabotropic receptor 1)
- GUF1 (GTP binding elongation factor GUF1)
- IGFBP1 (insulin like growth factor binding protein 1)
- ITGA2 (integrin subunit alpha 2)
- KIAA0485
- KRT10 (keratin 10)
- KRT12 (keratin 12)
- LAPTM5 (lysosomal protein transmembrane 5)
- LOC100506162
- LSR (lipolysis stimulated lipoprotein receptor)
- OGDH (oxoglutarate dehydrogenase)
- OR10J1 (olfactory receptor family 10 subfamily J member 1)
- PGGHG (protein-glucosylgalactosylhydroxylysine glucosidase)
- PGM1 (phosphoglucomutase 1)
- PPP6R1 (protein phosphatase 6 regulatory subunit 1)
- PROS1 (protein S)
- PRSS23 (serine protease 23)
- PSORS1C2 (psoriasis susceptibility 1 candidate 2)
- RACK1 (receptor for activated C kinase 1)
- SEC23A (SEC23 homolog A, COPII component)
- SNHG20 (small nucleolar RNA host gene 20)
- STK17A (serine/threonine kinase 17a)
- TDRD3 (tudor domain containing 3)
- TMEM80 (transmembrane protein 80)
- USP14 (ubiquitin specific peptidase 14)
- WASF3 (WASP family member 3)
- WNT6 (Wnt family member 6)
- ZNF132 (zinc finger protein 132)
- ZNF232 (zinc finger protein 232)
- ZNF586 (zinc finger protein 586)
- ZSWIM1 (zinc finger SWIM-type containing 1)
